Gene set: CPC018 PHH 24H-doxorubicin-10.0
Species: Homo sapiens
Database: Enrichr library LINCS L1000 Chem Pert
Set type: genes differentially expressed after treatment with a drug or compound
Resource: https://clue.io/

Up-regulated or higher (94):
ACBD3 AFF1 AK2 ALOX5AP APOA1 ARL2BP BAZ2A BNIP3 CAPN6 CCT8 CHRD CLN5 CMAS COPZ1 CTSZ CWH43 CYP2A6 DAPK1 DCAF11 DDB1 DR1 EFCAB11 EHD2 EIF1AX EIF3G
ENO1 EPAS1 EPS15 FOS GADD45A GMDS GMFB GNS HAB1 HEG1 IDH2 IFNGR1 IFT122 IGFBP1 IGFBP2 ITIH4 KAT8 KCNA4 KCNAB1 KCNQ1 KHDRBS1 KIF18B KRT5 LAMA2 LDB3
LGI1 LMX1B MAPKAPK3 MARF1 MX2 NPAS2 NR3C1 NRSN2 NRTN PDIA6 POLR1HASP PRDM16 PRDM5 PRDM9 PSMD4 PTPN6 SPATA6 STC1 TANK TBXA2R TGFBR2 TNFAIP8 URI1 WWC2 ZNF451
ZNF473 ZNF783 ZNF787 ZNF79 ZNF839 ZNF84 ZNF93 ZNHIT1 ZNHIT2 ZNHIT3 ZNHIT6 ZNRF4 ZP2 ZPBP ZRSR2 ZSCAN12 ZSCAN16 ZYX ZZEF1

Down-regulated or lower (141):
ACAN ALDOB AMPD3 AMPH AMZ2 ANK1 ANXA11 AOX1 AP1S1 AP1S2 AP3S2 APOC1 APOE AREG ARFGAP1 ARHGAP12 ARHGAP32 ARHGAP33 ARID5B ASCL1 ATN1 ATP6V0E2 ATP6V1E1 ATP9A BAZ2A
BBS7 BDH2 BLMH BMP3 BMP7 BNC2 BRCA2 BSPRY CA5BP1 CAAP1 CACYBP CAPRIN1 CCDC144A CCHCR1 CCL5 CD58 CDK1 CDK16 CDKN2A CENPC CETN3 CIAO3 CKLF CLCNKB CLEC7A
CLN3 CLNS1A CLPP COQ8A CPOX CUX1 DHRS2 DHTKD1 DHX38 DIDO1 DNAJB4 DPF2 DVL3 EDN1 EHMT1 EIF5A EML3 EMX1 ENGASE EPRS1 EXOC2 FADS3 FAM184A FNDC3A FYN
GLI2 GNG5 GTSE1 H2BC8 HBB HFE HHEX HLF HLTF HNRNPL HTATSF1 IL15 INVS ITGA2 JADE2 KDM4B KIF5C KRT31 LAMP5 LINC00574 LOC644450 MAGOHB METRN MRPS2 NFIB
NPEPL1 NPFF NRF1 NRIP1 NUMA1 OGFOD2 OTUB1 OXA1L PAK6 PIGF PLS1 PPP1R14B PRLH PSMC6 PSMD2 PTK2B PTPN1 PYGL RAB11FIP2 RASA1 REEP4 RHOA RPA1 RREB1 RRP1B
SCP2 SKIC2 SOX11 STAT5B TNFRSF21 TP53BP1 UBE2L6 USP14 VPS28 WNT7A WSB2 ZDHHC6 ZKSCAN5 ZNF250 ZNF512B ZSCAN32
